Organism: Homo sapiens
Source: Harmonizome dataset Carcinogenome Chemical Perturbation Carcinogenicity Signatures
Set type: small molecule perturbation
Association: gene-small molecule perturbation associations by differential expression of gene following small molecule perturbation
Measurement: gene expression by L1000 assay

Increased expression (13):
- E2F2 (E2F transcription factor 2)
- SLC1A4 (solute carrier family 1 member 4)
- GPATCH8 (G-patch domain containing 8)
- SLC25A13 (solute carrier family 25 member 13)
- CNPY3 (canopy FGF signaling regulator 3)
- PECR (peroxisomal trans-2-enoyl-CoA reductase)
- DCUN1D2 (defective in cullin neddylation 1 domain containing 2)
- GLI3 (GLI family zinc finger 3)
- PIK3CA (phosphatidylinositol-4,5-bisphosphate 3-kinase catalytic subunit alpha)
- IHH (Indian hedgehog signaling molecule)
- RSPH10B2 (radial spoke head 10 homolog B2)
- EPPK1 (epiplakin 1)
- SNX11 (sorting nexin 11)

Decreased expression (11):
DERA, COPS7A, CCDC86, TES, MAPK13, PHKA1, LYPLA1, G3BP1, SNX7, MOXD1, NAP1L4

Gene set: CRCGN017_MCF10A.WT.HP_24H:J16
p,p'-dichlorodiphenyl sulfone 100.8 um perturbation at 24 h in MCF10A.WT.HP (Carcinogenome)
